Bcl11B GSE84678 1
Homo sapiens, Enrichr library RNAseq Automatic GEO Signatures Human

Study: GSE84678
Set type: genes differentially expressed between conditions of a GEO RNA-seq study

Up-regulated or higher (250):
SCN7A, CNOT6, MCCC2, UST, PHB1, WDR43, CYP51A1, CCDC86, NT5DC2, DNAJA1, AHCY, POLR3E, MYBBP1A, NME1, NAA15, HDAC2, NOL11, RANBP1, APOBEC3B, RAN, PDCD11, STIP1, GOLIM4, MYC, DKC1,
GOT2, GCH1, SNRPD1, MEF2C, ELOVL6, RRS1, TSPAN7, NOL7, PPRC1, HSPA8, IRF8, FAM120A, CYCS, CCT2, LARP1, NOP14, ANKRD27, SRM, IGFBP7, BEND3, EXD3, IPO4, RAVER2, ARRDC4, TCP1,
TASP1, PRMT1, LRP8, TRAP1, COX16, EIF5B, CCT5, CCT3, PDCD5, GPR63, PSMD1, MBP, ODC1, CAT, PSME3, PGD, KSR1, ALCAM, RPL26L1, PA2G4, NOP58, RAB8A, FARSA, GDI2, NRARP,
WDFY4, CD74, GSTP1, HSH2D, HSP90AA1, DHX9, CRYBG3, UHRF1, GPR183, AHSA1, ACSL4, XPO5, CDC42BPA, PARP1, COX8A, NDUFAB1, DBI, NHP2, HSPA9, CHCHD2, NUDC, RGS9, SSRP1, SLC25A3, HACD3,
FN1, RNPS1, ACACA, CCT7, SMAD5, TTC28, RTKN2, BZW2, FKBP4, SERBP1, NUTF2, UGGT2, MTCH2, SPIB, CCT6A, NUP88, NME2, YBX1, HMGCR, UTP4, CLDND1, TNFRSF4, YWHAE, EIF4A1, SNRPE,
ZNF121, QTRT2, RUNX3, PANK3, RRP1B, ATP13A3, XRCC6, CD7, CDC25A, GADD45GIP1, G6PD, COL5A1, C1QBP, ADAMTS1, TMEM33, POLR2L, MRTO4, HSP90AB1, IQGAP1, MRPL40, JADE3, EBNA1BP2, AIF1, ATIC, PLEKHB2,
HMGCS1, EIF3B, MDN1, CSE1L, PDE4DIP, NOP56, NLN, PABPC4, MTHFD1, ZBTB16, LTV1, STARD7, KARS1, PTGES3, RASAL1, VARS1, HSPE1, NACC1, TOMM22, TOMM40, PRSS57, G3BP1, EIF2S1, CCT4, KCNQ5,
ZHX1, PIK3AP1, SNRPG, CCDC50, CDK2AP1, IRAK1, HSPD1, GNL3, GTF3C6, PPIL1, DNAJC11, SELENOI, HLA-DRA, IGLL1, DST, PARK7, SRPK1, APOBEC3G, GAS2, HNRNPAB, GPATCH4, KPNB1, NOLC1, PNP, PES1,
YWHAG, PUM3, MRPL12, NUCLEOLIN, SLC7A1, CAD, DDX21, ABCE1, ERI1, SLC25A13, KCTD3, CLUH, CDC123, COX5A, FABP5, TXNDC5, PRDX2, KLF10, MIR1915HG, FASN, RBM28, IPO5, LARP4, GUCY1B1, XRCC5,
SND1, RARS1, TSR1, RPL8, GPR65, SFXN1, ST3GAL4, NPM1, PRDX4, STT3A, UNG, DDB1, SCN9A, PSMA2, SSR3, FARSB, UTP11, PAICS, EIF4G1, DLAT, MRPL3, AAR2, FRY, PSMC3, DIPK2A

Down-regulated or lower (250):
ABCG1, ABHD17B, ACVR2B, ADA2, ADGRB2, ADGRG1, AKNA, ALPK1, ANKRD13D, ANKRD36, ANKRD36B, ANKRD36C, ANKZF1, ANTXRLP1, APBB1IP, ARHGAP26, ARHGAP33, ARID5B, ARPP21, ATM, ATP1A3, ATP2B4, ATXN7L1, BIN3, BMF,
BNIP3, BTG2, CALCOCO1, CAMK2D, CAMK4, CAPN5, CARINH, CAST, CASTOR3P, CASZ1, CBL, CBX4, CCNG2, CD2, CD38, CD96, CD99, CELSR2, CEP68, CHI3L2, CHMP7, CLK1, CORO6, CREBBP, CROCC,
CTC1, CXCR4, CYFIP2, CYP2U1, DBN1, DDIT4, DLG4, DOCK10, DTX3, DUOX1, DUSP16, EDEM1, EEIG1, EGLN3, ENAM, ENO2, ERAP1, ETS1, EZH1, FAM117A, FBXO3, FCHO1, FNBP1, FOXP1, FSTL1,
FXYD2, FYB1, GFI1, GLUL, GNB5, GNPDA1, GNS, GPRIN3, GRAPL, GRK5, GVINP1, HCG27, HDAC7, HMCES, HNRNPLL, HS3ST3B1, IGF2R, IGHV1-3, IGHV4-31, IL11RA, IL16, IL17RA, IL24, IL6ST, IL7R,
IQSEC1, IRAG2, ITGAL, ITK, JCHAIN, KCNA3, KCTD7, KDM3A, KLF13, KLF7, KMT5B, LAIR1, LBH, LCK, LEMD2, LGMN, LRFN3, LRP10, MAP1A, MAP3K10, MAP4K1, MAPK8IP3, MDM4, MFGE8, MKNK2,
MSL2, MTSS1, MXD4, MYEF2, NKAP, NLRP1, NPEPL1, NREP, NTPCR, NUMA1, OBSCN, OPTN, OXNAD1, PALM2AKAP2, PARP10, PARP15, PBXIP1, PDE7A, PDK1, PELI2, PFKFB3, PHF11, PHYKPL, PIK3IP1, PIK3R5,
PIK3R6, PLA2G6, PLAG1, PLCG1, PNISR, PNRC1, PPFIA4, PRKACB, PRKCA, PRKCB, PRKCQ, PTCRA, PTEN, PTK7, PTPN2, PTPN22, PTPRS, RAB37, RAG1, RAG2, RALGPS2, RASA2, RASGRP1, RECK, RESF1,
RGS10, RGS14, RHEX, RHPN1, RICTOR, RIMS3, RLF, RORA, RP11-211G3.2, RP11-404O13.4, RSRP1, RUFY3, SBF1, SBK1, SCAI, SCN3A, SDK2, SGSM2, SH3KBP1, SIGIRR, SLC12A6, SLC35E2B, SLC48A1, SLC8A1, SNTB1,
SPOCK2, STARD5, STMN3, STX2, SYNE1, SYNJ2, SYNRG, TAGAP, TBC1D10C, TBC1D2B, TCAF2, TCF12, TENM1, TET1, THEMIS, TMEM71, TNFAIP8, TNFRSF10B, TNFRSF10D, TNRC6B, TPM2, TRAF1, TRAF3IP3, TRBV30, TRERF1,
TRIM17, TRIM38, TTC14, TTC24, USP25, VAMP1, VANGL2, VEGFA, WASH3P, WSB1, YPEL1, YPEL2, ZBTB25, ZBTB4, ZC3H6, ZFP36L2, ZMAT3, ZNF154, ZNF217, ZNF227, ZNF280D, ZNF672, ZNF775, ZNF83, ZSCAN25
